Organism: Homo sapiens
Source: Harmonizome dataset LINCS L1000 CMAP Signatures of Differentially Expressed Genes for Small Molecules
Set type: small molecule perturbation
Association: gene-small molecule associations by differential expression of gene following small molecule perturbation
Measurement: gene expression by L1000 assay

Increased expression (93):
- ATP2B1 (ATPase plasma membrane Ca2+ transporting 1)
- HMOX1 (heme oxygenase 1)
- CHST1 (carbohydrate sulfotransferase 1)
- GRN (granulin precursor)
- IL1R1 (interleukin 1 receptor type 1)
- CEBPB (CCAAT enhancer binding protein beta)
- FABP4 (fatty acid binding protein 4)
- HMGCS1 (3-hydroxy-3-methylglutaryl-CoA synthase 1)
- HSD17B7 (hydroxysteroid 17-beta dehydrogenase 7)
- ITGB2 (integrin subunit beta 2)
- ACAT2 (acetyl-CoA acetyltransferase 2)
- AKR1C1 (aldo-keto reductase family 1 member C1)
- FTH1 (ferritin heavy chain 1)
- STEAP3 (STEAP3 metalloreductase)
- ERG28 (ergosterol biosynthesis 28 homolog)
- ACAN (aggrecan)
- SLC20A1 (solute carrier family 20 member 1)
- CD52 (CD52 molecule)
- DHCR24 (24-dehydrocholesterol reductase)
- SC5D (sterol-C5-desaturase)
- FCN1 (ficolin 1)
- AMDHD2 (amidohydrolase domain containing 2)
- SLC38A1 (solute carrier family 38 member 1)
- SORL1 (sortilin related receptor 1)
- KRT19 (keratin 19)
- HMGCR (3-hydroxy-3-methylglutaryl-CoA reductase)
- TMEM97 (transmembrane protein 97)
- PLSCR1 (phospholipid scramblase 1)
- NELL2 (neural EGFL like 2)
- TPP1 (tripeptidyl peptidase 1)
- WT1 (WT1 transcription factor)
- LDLR (low density lipoprotein receptor)
- GPNMB (glycoprotein nmb)
- LGALS8 (galectin 8)
- EBP (EBP cholestenol delta-isomerase)
- CDKN1A (cyclin dependent kinase inhibitor 1A)
- INSIG1 (insulin induced gene 1)
- LPIN1 (lipin 1)
- SELENOP (selenoprotein P)
- FADS2 (fatty acid desaturase 2)
- SPP1 (secreted phosphoprotein 1)
- STAB1 (stabilin 1)
- IGFBP2 (insulin like growth factor binding protein 2)
- PYCARD (PYD and CARD domain containing)
- SRD5A1 (steroid 5 alpha-reductase 1)
- CRYBG1 (crystallin beta-gamma domain containing 1)
- AKR1C2 (aldo-keto reductase family 1 member C2)
- DHCR7 (7-dehydrocholesterol reductase)
- 1060P11.3
- SQLE (squalene epoxidase)
- LSS (lanosterol synthase)
- LIPA (lipase A, lysosomal acid type)
- NPIPB3 (nuclear pore complex interacting protein family member B3)
- PDE4DIP (phosphodiesterase 4D interacting protein)
- ARL4C (ARF like GTPase 4C)
- ETS2 (ETS proto-oncogene 2, transcription factor)
- TIMP1 (TIMP metallopeptidase inhibitor 1)
- WIPI1 (WD repeat domain, phosphoinositide interacting 1)
- SCD (stearoyl-CoA desaturase)
- IFI30 (IFI30 lysosomal thiol reductase)
- MSMO1 (methylsterol monooxygenase 1)
- FDPS (farnesyl diphosphate synthase)
- CD9 (CD9 molecule)
- SNAI2 (snail family transcriptional repressor 2)
- FDFT1 (farnesyl-diphosphate farnesyltransferase 1)
- TRIB3 (tribbles pseudokinase 3)
- SULF1 (sulfatase 1)
- KYNU (kynureninase)
- PERP (p53 apoptosis effector related to PMP22)
- CPA3 (carboxypeptidase A3)
- MEIS1 (Meis homeobox 1)
- SFN (stratifin)
- MGAT4B (alpha-1,3-mannosyl-glycoprotein 4-beta-N-acetylglucosaminyltransferase B)
- NSDHL (NAD(P) dependent 3-beta-hydroxysteroid dehydrogenase NSDHL)
- CHI3L1 (chitinase 3 like 1)
- ADGRG2 (adhesion G protein-coupled receptor G2)
- NPC1 (NPC intracellular cholesterol transporter 1)
- SDC1 (syndecan 1)
- CYP51A1 (cytochrome P450 family 51 subfamily A member 1)
- IDH1 (isocitrate dehydrogenase (NADP(+)) 1)
- GLRX (glutaredoxin)
- IDI1 (isopentenyl-diphosphate delta isomerase 1)
- TYROBP (transmembrane immune signaling adaptor TYROBP)
- NUPR1 (nuclear protein 1, transcriptional regulator)
- JAG1 (jagged canonical Notch ligand 1)
- GNPDA1 (glucosamine-6-phosphate deaminase 1)
- SQSTM1 (sequestosome 1)
- TSC22D3 (TSC22 domain family member 3)
- CFD (complement factor D)
- NEU1 (neuraminidase 1)
- FADS1 (fatty acid desaturase 1)
- CTSK (cathepsin K)
- ELOVL6 (ELOVL fatty acid elongase 6)

Decreased expression (91):
LRRC17 NEDD9 QDPR IL6ST CDH2 TUFT1 SMURF2 LDHB COL5A1 PLOD2 SMYD3 DERA CDC42 GATM ENPP2 IGFBP3 LAMC1 EFHD1 PAICS BBX MT1F GADD45B CCL2 SNX10 RGS4
SLC4A4 PON2 MT1E MRPL42 ZBTB20 PRPS1 NDN BNIP3 EGF GBP1 NFKBIA CAPZB CFLAR DDX10 STK17A FLNB IGF1R GSTM3 TNS1 ECI2 GLIPR1 IGFBP7 NME4 MYCBP RCAN1
SERPINE1 ABAT UCHL1 NEK7 ACAT1 CHI3L2 FKBP1B RPS11 MT1G MT1H PDLIM5 LOX MT1HL1 MBNL1 MT1X EPHA3 AK2 BAG2 AKAP12 TOX CXCL12 DIO2 YWHAE CCND2 GTPBP8
CSGALNACT1 MAPT TCF4 PLAGL1 HILPDA GAS7 MAGEA12 SFRP1 GPRC5A PCCB ATP6V1D SLC16A1 MAGEA3 CSRP2 BEX1 NID2

Set: BRD-A06276885_N-Benzylnaltrindole hydrochloride_HA1E_24.0_h_10.0_um
